# Clonidine (hydrochloride)_NCI-H460

Organism: Homo sapiens
Source: Harmonizome dataset Tahoe Therapeutics Tahoe 100M Perturbation Atlas
Set type: drug perturbation
Association: gene-drug perturbation associations by differential expression of gene following drug perturbation
Measurement: gene expression by RNA-seq

Clonidine (hydrochloride) perturbation in NCI-H460 cell line (Tahoe Therapeutics)

Increased expression (100):
PDE10A DST PM20D1 GRAMD1B MAML3 PDE4D PRKN PSD3 ADARB2 SMOC1 HNRNPA2B1 CTIF HSP90AA1 PITPNC1 DYNC1H1 PTPRM PRELID2 SPTBN1 FMNL2 MYH9 COL8A1 INTS6 RAD51B HDAC4 IMMP2L
RPH3AL HERC4 DOCK4 KYNU AGAP1 NCOR2 CTBP2 CREB3L2 ZSWIM6 HNRNPH1 COL5A2 ANTXR1 NHS MCL1 SLC2A13 P3H2 HSPA8 SPTAN1 ITPK1 ADARB1 GPC6 LSAMP CDH13 HNRNPU MAFK
DOCK5 FLNA MACF1 SMAD2 PRKAR1A WWOX TPM3 VCL SFPQ FLRT2 EEF1A1 HIVEP2 MAP7 FBXL7 DNER RPL3 PLEC MSN CADM2 ARHGEF7 AEBP2 ATP1B3 PDE7B PYGL SRRM2
XYLT1 SQSTM1 NALF1 AKAP13 PRKAA2 EPHA5 BMP6 MPP2 AUTS2 GLCE PTPN14 AHNAK DNAJC5 BACE2 PPFIA4 BDNF SEPTIN9 FUS CEP72 DENND1A PMEPA1 HNRNPA1 NRXN3 HUWE1 EXOC4

Decreased expression (100):
FN1, GAPDH, NAMPT, CYP1B1, GDA, VIM, IGFBP3, SEMA3A, RASSF8, CD55, TFPI2, SLC7A2, EFNA5, ADAMTS6, PTPN12, TM4SF1, CXCL8, TGFBI, CD109, SERPINB2, MYOF, FTH1, FNDC3B, TXNRD1, RTN4,
HSP90B1, TFPI, PTMA, ZEB2, OSMR, RBMS3, S100A6, STC1, CANX, ELL2, HSPA5, PLCB1, MFF, SERPINE2, TMX4, FTL, BMERB1, SPAG9, HLA-B, NRCAM, SCD, LAMB1, HLA-A, SAMD4A, PTGR1,
PDIA3, LRRFIP1, MAP3K20, TNFAIP3, SLC7A11, RPLP1, EGR1, GOLGA4, CNOT2, NF1, ASH1L, PHLDA1, LMAN1, ZC3HAV1, TNFRSF19, P4HA1, TBC1D8, TBXT, NCOA7, PHLDB2, NPAS2, TPM4, ATAD1, AGFG1, UBC,
DPYD, AKR1C1, SCN3A, NEK7, MAML2, RPS6, ANXA2, SLC16A6, IL6, ZMYND8, ANKRD28, IER3, SOD2, SRGAP1, ESM1, RBPJ, PGK1, RPS24, NDRG1, ABLIM1, TMSB10, LDHA, SLC39A8, ERO1A, SEMA3D
